trichostatin A-5745
Homo sapiens, Harmonizome dataset CMAP Signatures of Differentially Expressed Genes for Small Molecules

Set type: small molecule perturbation
Association: gene-small molecule associations by differential expression of gene following small molecule perturbation
Measurement: gene expression by microarray

Increased expression (100):
- OASL (2'-5'-oligoadenylate synthetase like)
- CRISPLD2 (cysteine rich secretory protein LCCL domain containing 2)
- SYNGR3 (synaptogyrin 3)
- ST3GAL5 (ST3 beta-galactoside alpha-2,3-sialyltransferase 5)
- TAOK3 (TAO kinase 3)
- MSX2 (msh homeobox 2)
- RAI2 (retinoic acid induced 2)
- SYT11 (synaptotagmin 11)
- KCNK2 (potassium two pore domain channel subfamily K member 2)
- SORBS1 (sorbin and SH3 domain containing 1)
- DNAJC12 (DnaJ heat shock protein family (Hsp40) member C12)
- TPMT (thiopurine S-methyltransferase)
- TRAFD1 (TRAF-type zinc finger domain containing 1)
- SEMA5A (semaphorin 5A)
- ABCG1 (ATP binding cassette subfamily G member 1)
- AGTR1 (angiotensin II receptor type 1)
- PRPH (peripherin)
- STON1 (stonin 1)
- CDKN1A (cyclin dependent kinase inhibitor 1A)
- SERPINI1 (serpin family I member 1)
- SPTAN1 (spectrin alpha, non-erythrocytic 1)
- GLRX (glutaredoxin)
- CA5B (carbonic anhydrase 5B)
- CTH (cystathionine gamma-lyase)
- TNFAIP3 (TNF alpha induced protein 3)
- EPHB3 (EPH receptor B3)
- PDE4DIP (phosphodiesterase 4D interacting protein)
- DYRK3 (dual specificity tyrosine phosphorylation regulated kinase 3)
- BIRC3 (baculoviral IAP repeat containing 3)
- PRKAR2B (protein kinase cAMP-dependent type II regulatory subunit beta)
- TUFT1 (tuftelin 1)
- NEAT1 (nuclear paraspeckle assembly transcript 1)
- SYT1 (synaptotagmin 1)
- RGS17 (regulator of G protein signaling 17)
- RND1 (Rho family GTPase 1)
- ANGPTL4 (angiopoietin like 4)
- ONECUT2 (one cut homeobox 2)
- FYN (FYN proto-oncogene, Src family tyrosine kinase)
- MERTK (MER proto-oncogene, tyrosine kinase)
- DUSP10 (dual specificity phosphatase 10)
- H1-10 (H1.10 linker histone)
- GFPT2 (glutamine--fructose-6-phosphate transaminase 2)
- BAMBI (BMP and activin membrane bound inhibitor)
- RAB11FIP1 (RAB11 family interacting protein 1)
- ARG2 (arginase 2)
- LMCD1 (LIM and cysteine rich domains 1)
- CCN2 (cellular communication network factor 2)
- RGL1 (ral guanine nucleotide dissociation stimulator like 1)
- SH3GL3 (SH3 domain containing GRB2 like 3, endophilin A3)
- SLC30A1 (solute carrier family 30 member 1)
- TUBB2B (tubulin beta 2B class IIb)
- TM7SF2 (transmembrane 7 superfamily member 2)
- CLTCL1 (clathrin heavy chain like 1)
- ALDH4A1 (aldehyde dehydrogenase 4 family member A1)
- KIF5C (kinesin family member 5C)
- FGFR2 (fibroblast growth factor receptor 2)
- BMAL1 (basic helix-loop-helix ARNT like 1)
- ADGRB2 (adhesion G protein-coupled receptor B2)
- MAK (male germ cell associated kinase)
- INSIG1 (insulin induced gene 1)
- RNF24 (ring finger protein 24)
- KCNJ2 (potassium inwardly rectifying channel subfamily J member 2)
- SYNE3 (spectrin repeat containing nuclear envelope family member 3)
- STC1 (stanniocalcin 1)
- CORO1A (coronin 1A)
- MMP16 (matrix metallopeptidase 16)
- FGFR1 (fibroblast growth factor receptor 1)
- FABP4 (fatty acid binding protein 4)
- ELOVL4 (ELOVL fatty acid elongase 4)
- CCNA1 (cyclin A1)
- ASMTL (acetylserotonin O-methyltransferase like)
- BAIAP2 (BAR/IMD domain containing adaptor protein 2)
- MAST3 (microtubule associated serine/threonine kinase 3)
- NRXN3 (neurexin 3)
- EFNA3 (ephrin A3)
- PCDH9 (protocadherin 9)
- ELF3 (E74 like ETS transcription factor 3)
- RGS4 (regulator of G protein signaling 4)
- COBL (cordon-bleu WH2 repeat protein)
- NEU1 (neuraminidase 1)
- DNAJC6 (DnaJ heat shock protein family (Hsp40) member C6)
- DENND3 (DENN domain containing 3)
- SOX15 (SRY-box transcription factor 15)
- CCN1 (cellular communication network factor 1)
- EGR2 (early growth response 2)
- CDKN1C (cyclin dependent kinase inhibitor 1C)
- HAP1 (huntingtin associated protein 1)
- ZFP36 (ZFP36 zinc finger CCCH-type)
- ADRB2 (adrenoceptor beta 2)
- AHNAK2 (AHNAK nucleoprotein 2)
- GMPR (guanosine monophosphate reductase)
- CXCR4 (C-X-C motif chemokine receptor 4)
- NR6A1 (nuclear receptor subfamily 6 group A member 1)
- DUSP1 (dual specificity phosphatase 1)
- AQP3 (aquaporin 3 (Gill blood group))
- CPM (carboxypeptidase M)
- HOXA1 (homeobox A1)
- CFAP69 (cilia and flagella associated protein 69)
- DIPK1A (divergent protein kinase domain 1A)
- IGSF6 (immunoglobulin superfamily member 6)

Decreased expression (100):
- SH2D4A (SH2 domain containing 4A)
- ZNF33B (zinc finger protein 33B)
- PDE1C (phosphodiesterase 1C)
- FOXA1 (forkhead box A1)
- SH3TC2 (SH3 domain and tetratricopeptide repeats 2)
- INHBB (inhibin subunit beta B)
- KAT6B (lysine acetyltransferase 6B)
- CUL1 (cullin 1)
- KEAP1 (kelch like ECH associated protein 1)
- PLEKHA2 (pleckstrin homology domain containing A2)
- ADNP (activity dependent neuroprotector homeobox)
- ACTMAP (actin maturation protease)
- COA7 (cytochrome c oxidase assembly factor 7)
- SIM2 (SIM bHLH transcription factor 2)
- HAS2 (hyaluronan synthase 2)
- ZNHIT2 (zinc finger HIT-type containing 2)
- GTF2I (general transcription factor IIi)
- ZZZ3 (zinc finger ZZ-type containing 3)
- SMG9 (SMG9 nonsense mediated mRNA decay factor)
- JADE1 (jade family PHD finger 1)
- TMPO (thymopoietin)
- TMEM242 (transmembrane protein 242)
- GABPA (GA binding protein transcription factor subunit alpha)
- POGK (pogo transposable element derived with KRAB domain)
- SMAGP (small cell adhesion glycoprotein)
- CBR3 (carbonyl reductase 3)
- PAGR1 (PAXIP1 associated glutamate rich protein 1)
- PPP1R8 (protein phosphatase 1 regulatory subunit 8)
- ZNF227 (zinc finger protein 227)
- COIL (coilin)
- NRIP1 (nuclear receptor interacting protein 1)
- IL7R (interleukin 7 receptor)
- PLPP3 (phospholipid phosphatase 3)
- CLCF1 (cardiotrophin like cytokine factor 1)
- HMGA2 (high mobility group AT-hook 2)
- ZNF32 (zinc finger protein 32)
- GABPB1 (GA binding protein transcription factor subunit beta 1)
- LMNB1 (lamin B1)
- LUC7L2 (LUC7 like 2, pre-mRNA splicing factor)
- SETMAR (SET and mariner transposase domain methyltransferase)
- ZNF282 (zinc finger protein 282)
- CASD1 (CAS1 domain sialic acid O acetyltransferase 1)
- FST (follistatin)
- DHX35 (DEAH-box helicase 35)
- PLAU (plasminogen activator, urokinase)
- GBX2 (gastrulation brain homeobox 2)
- WDR43 (WD repeat domain 43)
- BCAR3 (BCAR3 adaptor protein, NSP family member)
- FZD8 (frizzled class receptor 8)
- LRRC37A3 (leucine rich repeat containing 37 member A3)
- ITPKB (inositol-trisphosphate 3-kinase B)
- VEGFC (vascular endothelial growth factor C)
- FADD (Fas associated via death domain)
- TSSC4 (tumor suppressing subtransferable candidate 4)
- ZNF804A (zinc finger protein 804A)
- MCM9 (minichromosome maintenance 9 homologous recombination repair factor)
- EGF (epidermal growth factor)
- TOE1 (target of EGR1, exonuclease)
- DEPDC1 (DEP domain containing 1)
- RBM4B (RNA binding motif protein 4B)
- NLRX1 (NLR family member X1)
- PALMD (palmdelphin)
- BNIP1 (BCL2 interacting protein 1)
- IREB2 (iron responsive element binding protein 2)
- PPRC1 (PPARG related coactivator 1)
- ZC3H7A (zinc finger CCCH-type containing 7A)
- NOD1 (nucleotide binding oligomerization domain containing 1)
- CTCF (CCCTC-binding factor)
- NMI (N-myc and STAT interactor)
- ZNF787 (zinc finger protein 787)
- E2F8 (E2F transcription factor 8)
- LPAR1 (lysophosphatidic acid receptor 1)
- RIN2 (Ras and Rab interactor 2)
- ZSCAN31 (zinc finger and SCAN domain containing 31)
- DNAJC17 (DnaJ heat shock protein family (Hsp40) member C17)
- NCS1 (neuronal calcium sensor 1)
- FAAP24 (FA core complex associated protein 24)
- MEPCE (methylphosphate capping enzyme)
- ZC3H4 (zinc finger CCCH-type containing 4)
- MON1B (MON1 vesicular trafficking associated B)
- ZNF692 (zinc finger protein 692)
- TFAP4 (transcription factor AP-4)
- SCAF8 (SR-related CTD associated factor 8)
- GUCY1A1 (guanylate cyclase 1 soluble subunit alpha 1)
- KMT5B (lysine methyltransferase 5B)
- MSL1 (MSL complex subunit 1)
- HMGB3 (high mobility group box 3)
- NSD1 (nuclear receptor binding SET domain protein 1)
- PEG3 (paternally expressed 3)
- PXDC1 (PX domain containing 1)
- TLCD3A (TLC domain containing 3A)
- TRIB3 (tribbles pseudokinase 3)
- USP21 (ubiquitin specific peptidase 21)
- ATF1 (activating transcription factor 1)
- CLDN14 (claudin 14)
- POLR3D (RNA polymerase III subunit D)
- THAP1 (THAP domain containing 1)
- SRSF4 (serine and arginine rich splicing factor 4)
- AP5S1 (adaptor related protein complex 5 subunit sigma 1)
- LIF (LIF interleukin 6 family cytokine)
